# Methylthiouracil_SW 900

Organism: Homo sapiens
Source: Harmonizome dataset Tahoe Therapeutics Tahoe 100M Perturbation Atlas
Set type: drug perturbation
Association: gene-drug perturbation associations by differential expression of gene following drug perturbation
Measurement: gene expression by RNA-seq

Methylthiouracil perturbation in SW 900 cell line (Tahoe Therapeutics)

Increased expression (100):
- NAMPT (nicotinamide phosphoribosyltransferase)
- PTGS2 (prostaglandin-endoperoxide synthase 2)
- FN1 (fibronectin 1)
- TRIO (trio Rho guanine nucleotide exchange factor)
- NDRG1 (N-myc downstream regulated 1)
- FNDC3B (fibronectin type III domain containing 3B)
- AHR (aryl hydrocarbon receptor)
- TXNIP (thioredoxin interacting protein)
- PLOD2 (procollagen-lysine,2-oxoglutarate 5-dioxygenase 2)
- CXCL8 (C-X-C motif chemokine ligand 8)
- CANX (calnexin)
- PTK2 (protein tyrosine kinase 2)
- RBPJ (recombination signal binding protein for immunoglobulin kappa J region)
- SFTPA2 (surfactant protein A2)
- ERO1A (endoplasmic reticulum oxidoreductase 1 alpha)
- CD109 (CD109 molecule)
- TXNRD1 (thioredoxin reductase 1)
- RICTOR (RPTOR independent companion of MTOR complex 2)
- P4HA1 (prolyl 4-hydroxylase subunit alpha 1)
- FAM13A (family with sequence similarity 13 member A)
- FOS (Fos proto-oncogene, AP-1 transcription factor subunit)
- SPTBN1 (spectrin beta, non-erythrocytic 1)
- HSP90AA1 (heat shock protein 90 alpha family class A member 1)
- PKM (pyruvate kinase M1/2)
- CYP1B1 (cytochrome P450 family 1 subfamily B member 1)
- GBE1 (1,4-alpha-glucan branching enzyme 1)
- ITGA2 (integrin subunit alpha 2)
- SOD2 (superoxide dismutase 2)
- TPR (translocated promoter region, nuclear basket protein)
- HSPA5 (heat shock protein family A (Hsp70) member 5)
- NPM1 (nucleophosmin 1)
- LMNA (lamin A/C)
- EREG (epiregulin)
- PRRC2C (proline rich coiled-coil 2C)
- FTH1 (ferritin heavy chain 1)
- B2M (beta-2-microglobulin)
- HSP90AB1 (heat shock protein 90 alpha family class B member 1)
- ATP2B1 (ATPase plasma membrane Ca2+ transporting 1)
- PABPC1 (poly(A) binding protein cytoplasmic 1)
- HELZ (helicase with zinc finger)
- DST (dystonin)
- MBNL1 (muscleblind like splicing regulator 1)
- PGK1 (phosphoglycerate kinase 1)
- RBM39 (RNA binding motif protein 39)
- CTNNB1 (catenin beta 1)
- PDE4D (phosphodiesterase 4D)
- CRIM1 (cysteine rich transmembrane BMP regulator 1)
- ENO1 (enolase 1)
- MCTP2 (multiple C2 and transmembrane domain containing 2)
- MAP4K4 (mitogen-activated protein kinase kinase kinase kinase 4)
- SMAD3 (SMAD family member 3)
- CD44 (CD44 molecule (IN blood group))
- PLEKHA5 (pleckstrin homology domain containing A5)
- YWHAZ (tyrosine 3-monooxygenase/tryptophan 5-monooxygenase activation protein zeta)
- ARHGEF12 (Rho guanine nucleotide exchange factor 12)
- MARCHF6 (membrane associated ring-CH-type finger 6)
- WAC (WW domain containing adaptor with coiled-coil)
- ZNF292 (zinc finger protein 292)
- LIFR (LIF receptor subunit alpha)
- SLC2A1 (solute carrier family 2 member 1)
- IDS (iduronate 2-sulfatase)
- TM9SF3 (transmembrane 9 superfamily member 3)
- DENND5B (DENN domain containing 5B)
- SPAG9 (sperm associated antigen 9)
- HIF1A (hypoxia inducible factor 1 subunit alpha)
- SUCO (SUN domain containing ossification factor)
- CLTC (clathrin heavy chain)
- LRBA (LPS responsive beige-like anchor protein)
- NFKBIZ (NFKB inhibitor zeta)
- SLTM (SAFB like transcription modulator)
- PPFIBP1 (PPFIB scaffold protein 1)
- UBR5 (ubiquitin protein ligase E3 component n-recognin 5)
- GLIS3 (GLIS family zinc finger 3)
- INSIG2 (insulin induced gene 2)
- PPP2R2A (protein phosphatase 2 regulatory subunit Balpha)
- CDC73 (cell division cycle 73)
- ITGB1 (integrin subunit beta 1)
- GPRC5A (G protein-coupled receptor class C group 5 member A)
- HNRNPA2B1 (heterogeneous nuclear ribonucleoprotein A2/B1)
- APLP2 (amyloid beta precursor like protein 2)
- SEC31A (SEC31 homolog A, COPII component)
- PELI1 (pellino E3 ubiquitin protein ligase 1)
- NAP1L1 (nucleosome assembly protein 1 like 1)
- APP (amyloid beta precursor protein)
- PRELID2 (PRELI domain containing 2)
- BIRC3 (baculoviral IAP repeat containing 3)
- DOCK5 (dedicator of cytokinesis 5)
- EZR (ezrin)
- IL6ST (interleukin 6 cytokine family signal transducer)
- HUWE1 (HECT, UBA and WWE domain containing E3 ubiquitin protein ligase 1)
- PTPN14 (protein tyrosine phosphatase non-receptor type 14)
- UGCG (UDP-glucose ceramide glucosyltransferase)
- MYH9 (myosin heavy chain 9)
- TMEM156 (transmembrane protein 156)
- ITGA1 (integrin subunit alpha 1)
- EEF2 (eukaryotic translation elongation factor 2)
- ETV6 (ETS variant transcription factor 6)
- YWHAE (tyrosine 3-monooxygenase/tryptophan 5-monooxygenase activation protein epsilon)
- GOLPH3 (golgi phosphoprotein 3)
- TIPARP (TCDD inducible poly(ADP-ribose) polymerase)

Decreased expression (100):
VCL, TMSB10, NTN4, PALLD, PTMA, EGR1, FTL, RPLP1, NRG1, RABGEF1, INTS6, TPM4, ZSWIM6, RPL37A, FHL2, TPT1, ZC3HAV1, RPS27, CCDC138, CLIP2, RPS19, S100A10, TGFB1, RPL35A, ACTG1,
RPS6, GLCCI1, PITPNC1, PDLIM5, RPL34, MT2A, RPS29, CRK, S100A9, RPL28, ZBTB7A, SOX4, GON4L, WWTR1, UBAP2, RPL38, RPS12, NXN, SEPTIN9, RPS26, RPL36, RPL31, AEBP2, KCNQ5, WSB1,
HNRNPD, NAV1, IGFBP3, RPL23, HMGA2, UBXN4, RPS28, ASTN2, RPS17, XIAP, RPLP2, ZNF644, SDC2, ACOXL, RTN3, ADIPOR2, SLC4A7, RPL8, RPS8, LRRC23, LGALS1, SLC35F3, RPL19, CYB5R3, NALF1,
OGDH, GRB10, S100A6, TENM4, ECE1, SLC20A2, PCNX4, PURA, IFI6, EPAS1, BICD1, TUFT1, WASF2, RPS2, ADGRE2, PMEPA1, HMGB1, FBXO28, AGO2, PIK3R3, RIC8B, RSU1, IFI27, WIPF1, COX6C
